PLK1 DRUGINHIBITION HUMAN GSE46856 SAMPLE 1952
Homo sapiens, KEA3, kinase perturbations GEO library

Content: genes that change after a single kinase is perturbed (GEO study)

Genes (408):
ABCA12, ABCB4, ABCB7, ABCC2, ACOT4, ACOX2, ADAM2, ADAMTS18, ADAP2, ADGRB1, ADGRG1, ADM, ADORA2B, ADRA2C, AFAP1L2, AFG1L, AGR3, AHRR, AKR1C1, AKR1C3, AKR1C4, AMIGO2, AMPD2, ANG, ANK3,
ANKRD2, ANKRD34A, ANKRD35, ANXA1, AOX1, AP1S1, APCDD1, APOBR, AQP3, ARHGAP36, ARHGEF10L, ARHGEF40, ARRB1, ASCL2, ATP6V0A4, B3GNT3, B4GALNT1, BATF, BCAS1, BCL3, BDKRB2, BEST4, BLNK, BRME1, BTC,
C1QTNF6, C2CD2, C9orf152, CAB39L, CACNG6, CALHM2, CALML5, CAMK2N1, CASP4, CAV1, CAV3, CBLN3, CC2D2A, CCDC102A, CCDC51, CCDC83, CCDC9B, CCN5, CCR7, CDC42EP1, CDH18, CDH26, CEP41, CFAP92, CHRM1,
CLCF1, CLDN1, CLIP4, CMAHP, CMPK2, CMTM3, COL4A2, COL9A3, CREB3L4, CSGALNACT1, CST6, CYP1A1, CYP26A1, CYTOR, DBNDD2, DCPH1, DEPP1, DIRC3, DISC1, DKK1, DLK2, DLX3, DNAJC22, DNAJC7, DNM3,
DOCK10, DOK7, DSCAM, DTX3L, EDN1, EDN2, EGR3, ELOVL2, EMP1, ENTPD3, ENTPD8, EPN3, ERP27, EVPLL, EYA2, F12, FAIM, FBLIM1, FBXO27, FBXO32, FGD3, FJX1, FLJ45248, FOXI1, FST,
GABBR2, GALNT14, GALNT6, GASK1B, GATA2, GDF15, GEM, GJB3, GNA14, GPR39, GPR68, GPR87, GPRC5C, GRM4, GTF2IRD1, HCAR1, HCAR3, HCK, HEXIM2, HLA-DRB4, HLA-DRB5, HMCN1, HNRNPD, HOMER3, HOTAIR,
HOXA6, HOXA7, HOXB6, HOXB9, HOXC4, HOXC6, HOXC8, HOXC9, HPDL, HR, HRCT1, HSH2D, HSPB8, IFI27, IFIT1, IFITM1, IFT140, IGFBP5, IKBKE, IL27RA, INAVA, INHBA, INPP4B, INTS3, IPO8,
IRF9, IRX4, ISG20, ITGA5, ITGB6, ITPKB, JAZF1, KAZALD1, KBTBD11, KCNF1, KCNH2, KCNIP3, KCNJ8, KCNK2, KCNK5, KCNN4, KCTD15, KRABD3, KRT15, KRT23, KRT80, LAD1, LHX1, LINC02875, LINGO1,
LIPH, LMCD1, LOC100128077, LOC100128320, LOC100130111, LOC100133306, LOC284561, LOC388242, LOC388780, LOC389332, LOXL4, LPIN3, LRFN1, LRFN2, LRFN4, LRG1, LXN, LY6D, LY6E-DT, LY6G5C, LY6H, LY6S-AS1, LYSMD1, MAB21L4, MACROH2A2,
MAGED4B, MALL, MAOA, MESP1, MET, MEX3A, MGAT3, MGP, MIR205HG, MLKL, MPPED2, MRAS, MRPL23-AS1, MX1, MYEOV, MYLK, NAGPA, NALF1, NAT14, NAV2, NCF2, NCKAP5, NDST1, NECAB1, NECTIN4,
NEIL1, NICN1, NLRX1, NMI, NOD2, NOSTRIN, NR2F1, NRAD1, NTN4, NTSR1, NUDT17, NUPR1, OAS1, OASL, OLFML3, ORAI2, P2RY6, PABPC1L2B, PALM, PALM3, PARP12, PARP14, PARP9, PBX2, PCP4,
PDGFB, PDK2, PDZK1, PHEX, PIERCE1, PIGB, PKN3, PKP1, PLA2G10, PLAAT2, PLAAT3, PLAC1, PLAC8, PLEK2, PLEKHA2, PLEKHA4, PLEKHG1, PLEKHO1, PPT2, PRR15L, PRRT4, PRSS27, PSCA, PTGER4, PWWP2B,
RAB36, RAI14, RASGRP1, RASL10A, RASSF2, RBP7, RBPMS2, RCAN1, RERG, RFTN1, RGS19, RGS22, RHOBTB1, RHOH, RIN1, RIN3, RIPOR3, RNF208, ROM1, RPGRIP1, RPH3AL, RUBCNL, S1PR2, SACK1E, SALL2,
SALL4, SAMD10, SAMD11, SCIN, SCNN1A, SECTM1, SEMA3B, SGCG, SH3PXD2A, SHC4, SIDT1, SIGLEC15, SLC16A14, SLC16A3, SLC16A5, SLC16A6, SLC1A2, SLC6A14, SLC6A9, SLITRK4, SLITRK6, SPACA4, SPDEF, SPEG, SPOCK1,
STAT6, STRA6, SULF1, SULT2B1, SUSD3, SYNDIG1, SYNPO2, SYT12, TAFA5, TCEAL1, TGFB2, TGFB3, TGM1, THBD, TLR2, TMBIM1, TMEM105, TMEM121, TMEM139, TMEM229B, TNF, TNFAIP2, TNFSF10, TNS3, TNS4,
TOMM40L, TRIB3, TRIL, TRIM14, TRIM16L, TRIM47, TRIP6, TTBK1, TUBBP5, TXLNB, TYRO3, UGT1A6, UGT1A8, VAT1L, VAV3, VGLL1, VXN, WNT11, WNT3, XYLT2, YPEL4, ZBTB2, ZBTB4, ZHX2, ZMYND8,
ZNF165, ZNF219, ZNF444, ZNF469, ZNF573, ZNF618, ZNF750, ZNF827
